# Non-Specific Cytokine-Sensing Respond Master GSE82275 1

Organism: Mus musculus
Source: Enrichr library RNAseq Automatic GEO Signatures Mouse
Set type: genes differentially expressed between conditions of a GEO RNA-seq study

Up-regulated or higher (249):
Tmem44 Rhbdf2 Bcl9 Slc34a2 Slc38a6 Npnt Cck Qsox1 Coq8a Atp12a Zdhhc9 Trim55 Sidt2 Duox1 Rab11fip4 Rgs8 Slc35c1 Cfap410 Gnb4 Fut4 Aass Map3k9 Gm5855 Slc43a2 Sgip1
Gm13328 Sox9 Cd177 Lgr4 Tdg-ps Fchsd2 Klhdc8a Btn1a1 Fhip1b Arfgef2 Gm14026 Ccdc13 Lpo Gne Clint1 Cacfd1 Slc11a2 Fgd6 Atp6v0a2 Gm7334 Dusp4 Fam3c Hlf Slc2a1 Trim7
Lalba Slc39a4 Ccdc74a Bcor Pdcd4 Ndufa12-ps Lipm Hmga1b Gjb2 Muc20 Fabp3 Eif3s6-ps2 Col9a1 Ehhadh Bhlha15 Rgs16 Gm12892 Mmel1 Nfe2l3 Pnpla7 Tfap2e Pfkl Foxo3 Cel Arfgap3
Glycam1 Ceacam10 Slc25a45 Fzd5 Ggact Erdr1x Vdr Tspan33 Etnppl Acot6 Slc28a3 Nudt22 Slc9a4 Mast4 Ttpa Apln Fam20c Vps37b B4galt1 Fhad1 Rreb1 Nuak2 Gjb6 Hephl1 Slc37a1
Sftpd Tfcp2l1 Rogdi Zfp810 Tnc Garem1 Rab11fip5 Xdh Lrp8 Fam110a Lipa Sptb Tgm1 Odad4 Sorl1 Chrdl2 Hs6st1 Pipox Ap5b1 Aqp3 Ctdsp2-ps Eef2k Eif3s6-ps4 Slc7a5 Ttc39a
Slc41a1 Fam3d Bicdl2 Fbxw4 Adgrf1 Slc7a4 Acsl4 Stkld1 Snd1 Cited4 Calml3 Sec14l2 Drc10 Reep6 Pim1 Fhip1a Wap Dcxr Abhd17c Slc15a2 Atp2c2 Rbm47 Slc52a2 Ncoa3 Pgcka1
Gm7862 Il18r1 Hs3st3b1 Psd GM13225 Ddo Tnik Ptpn18 Fn3k Hivep3 Spp1 Kcnk6 Plcxd2 Pold3 Vstm5 Rex2 Gk Traf6 Sema4d Dkkl1 Ndrg1 Stx19 Zfp972 Slc16a12 Stat5a
Hid1 Arid5a Fam13b Gm9522 Eif2ak3 Cfap20dc Tmprss4 Eef1akmt3 Scly 9130230L23Rik Nfasc Slc27a2 Tchh Lao1 Gldc Pigr Zbtb7b A530084C06RIK Tmprss13 Tdg-ps2 Phldb3 Secisbp2l Zbtb34 Bdh1 Cish
Slc18a1 Plekhf1 Plpbp Rps26-ps1 Spata13 Slc9a2 Nos1ap Rnasel AU040320 Dab2 Susd6 Inpp5k Mapk4 Atp13a4 Gm16380 Drd4 Npas1 Man1c1 Tlnrd1 Tanc1 Tcaf2 Dusp7 Zfp979 Rims3 Stk40
Creb3l1 Nbr1 Trp53i11 St6gal1 Sowahb Zfp1009 Slc25a34 Clu Frrs1 Usp53 Pla2g4f Cpox Trf Tmem102 Entrep1 Polr3b Sh3bp5 Amd2 Acss1 Sytl3 Tank Gm5616 Mfhas1 Mansc1

Down-regulated or lower (250):
1600014C10Rik, A530016L24Rik, Abcd2, Ackr1, Ackr2, Ackr3, Acss3, Acvr1c, Adam23, Adgrd1, Adh1, Adhfe1, Adipoq, Adipor2, Agmo, Agtrap, Ahcy, AI607873, Akr1e1, Akt2, Alcam, Amy1, Anxa1, Anxa2, Anxa3,
Apod, Arsi, Arxes1, Arxes2, Asph, Atp1a2, Axl, B3galt2, B4galt2, Basp1, Bcat1, Bnip3, C1qb, C1qc, C1qtnf12, C1qtnf6, C1s1, Calhm5, Camk2n1, Cavin1, Cavin2, Ccl11, Ccl2, Ccl6, Ccl7,
Ccl8, Ccn5, Ccnd2, Ccr2, Cd163, Cd209f, Cdo1, Ces1d, Ces1f, Cib2, Cibar1, Cidec, Clec10a, Clec3b, Clip4, Cpe, Csrp2, Cybrd1, Ddr2, Dgat2, Dhfr, Dok2, Dpep1, Dpt, Dpysl2,
E2f1, Eci3, Efemp1, Efemp2, Emb, Emilin2, Emp1, Enc1, Nbl1, Ephx2, Eps8, Fabp4, Fabp5, Fcgr3, Fcgrt, Ffar2, Fgf18, Fgf7, Fgl2, Fhl1, Fibin, Fkbp7, Fkbp9, Fsd2, Fxyd1,
Gabra3, Galnt16, Gas7, Gfpt2, Ghr, Ginm1, Gipc2, Gja1, Gm10273, Gm13167, Gm14288, Gpat3, Gpc3, Gpc6, Gpx2, Gpx7, Grb10, Gsta4, Gstz1, H2-M9, Hacl1, Has1, Hcar2, Hmgcs1, Hspb8,
Id4, Ifi204, Ifi205, Ifi211, Ifi27l2a, Igf1, Igfbp6, Ighv1-81, Ighv5-4, Igkv8-30, Ikbip, Il1rl1, Insig1, Islr2, Itgam, Klf4, Ldaf1, Ldlr, Lgals1, Lgals7, Lmo1, Lpar1, Lrrc17, Ly6a, Ly6c1,
Lyve1, Maf, Mall, Maob, Mfap2, Mfap5, Mfng, Mmd, Mmp19, Mmp3, Mmrn1, Mrap, Ms4a6d, Msrb3, Mustn1, Nabp1, Negr1, Nova1, Nr1h4, Nrarp, Oaf, Olfml2b, Opn3, Orm1, Oscp1,
Osr2, Mia, P4ha1, P4ha3, Pcna, Pde3b, Pdpn, Penk, Pfkfb1, Phlda3, Plbd1, Plekhb1, Pnp, Pparg, Ppp1r1a, Prkar2b, Prkce, Proca1, Procr, Prrx1, Psat1, Ptger3, Ptgs2, Pth1r, Ptn,
Ptpro, Pmp22, Rab13, Rbpms2, Rcn1, Retn, Retnla, Rnase4, Rps4l, S100a10, S100a11, S100a6, Scara3, Serpinb11, Serpinb6a, Serping1, Sfrp2, Sfrp4, Slc1a3, Gda, Slc36a2, Slco1a5, Snx10, Snx24, Spire1,
Spred1, Sqor, Srpx, Sult1a1, Timp3, Tm4sf1, Tmeff2, Tmem120a, Tmem158, Tmem215, Tmem229a, Tmem43, Tnfaip6, Trarg1, Tspan12, Tubb6, Twist1, Twist2, Ugdh, Ugt8a, Vcan, Vegfd, Vnn3, Zfp367, Zfp991

Study: GSE82275
